Expression In HSALR 20B Myotonic Dystrophy Mice Treated With ASO 190401 Vs Untreated HSALR 20B Mice GSE38962
Homo sapiens, Enrichr library HDSigDB Human 2021

Study: GSE38962
Set type: gene signatures collected for Huntington's disease research
Resource: https://www.hdinhd.org/

Genes (858):
ABAT, ABHD8, ACADSB, ACER3, ACOT7, ACOT9, ACOX1, ACTN2, ACTR1B, ADAMTSL5, ADAR, ADGRG4, ADORA2B, AFF4, AGBL4, AIF1, AIF1L, AK4, AK4P3, AKAP1, AKT2, ALAS1, ALDH1L2, ALDOC, ALG14,
ALG2, AMHR2, ANAPC16, ANGPT1, ANK1, ANKAR, ANKRD12, ANKRD2, ANKRD33B, ANO7, APBB1, APC2, APIP, ARFGAP2, ARFRP1, ARHGAP20, ARHGAP24, ARHGAP44, ARHGEF10L, ARL3, ARPP19, ARRDC4, ARSB, ARSG, ARSJ,
ASB12, ASB7, ASF1A, ASNS, ASPH, ASS1, ATE1, ATL2, ATP1B4, AZIN1, B4GALT1, B4GALT7, BACH2, BBC3, BCL2, BCOR, BET1, BEX4, BHLHE41, BIN1, BMP4, BRCC3, BTBD9, C2CD2, CA9,
CACNG1, CALM2, CALM3, CAMK1D, CAMK2D, CAPN13, CAT, CATSPER2, CBFB, CBLL1, CBLL2, CCDC80, CCL19, CCL21, CCL8, CCNDBP1, CCNE2, CCR8, CD177, CD276, CD81, CD93, CDC42EP5, CDC42SE2, CDK17,
CDNF, CEACAM16, CEACAM21, CELF2, CENPS, CENPS-CORT, CEP44, CHMP3, CILK1, CIPC, CITED4, CLCN1, CLDN23, CLIP1, CLSTN2, CNOT4, CNTFR, CNTNAP2, CNTNAP4, COBL, COL24A1, COL3A1, COL4A1, COL4A2, COL5A1,
COL6A1, COL6A2, COMMD2, COPG1, CORO7, COX11, CPD, CPNE2, CRBN, CRCP, CRHR2, CRIP3, CS, CSF3R, CSNK1D, CSPP1, CSTF3, CTNNA3, CTR9, CUL7, CUTALP, CUZD1, CXADR, CYP20A1, CYP4F11,
CYP4F12, CYP4F2, CYP4F3, DAB2, DAGLA, DCUN1D2, DDB2, DEFB123, DENND5A, DENR, DFFB, DHDH, DHRS1, DHRS9, DHX15, DHX29, DICER1, DLAT, DLGAP2, DLGAP4, DMRTC1, DMRTC1B, DNAI1, DNAI7, DNAJB2,
DNASE1L1, DNASE1L2, DNTTIP2, DOK5, DPP3, DSTN, DUSP11, DUSP3, DUT, EIF3J, ELMO2, ELMO3, ELOC, EMB, ENTPD7, EPB41L5, EPHA6, EPS15, ERFE, ERGIC2, ETFBKMT, ETHE1, EVA1A, EXD1, EZH2,
F2RL3, FAF2, FAHD2A, FAHD2B, FAM162A, FAM171B, FAM53B, FAM78A, FANCL, FARP1, FBL, FBP2, FBXL5, FBXW12, FGF6, FHL1, FHOD1, FKBP11, FKBP3, FLRT3, FNBP4, FPGS, FRMD6, FRMD8, FRMD8P1,
FRY, FUNDC1, FYN, FYRD1, FZD5, G6PC2, GADD45A, GALNT9, GAS1, GAS2L2, GASK1B, GBP4, GBP7, GCAT, GCNT7, GCSH, GDAP1, GHR, GIMAP6, GJA1, GJD4, GLUL, GMCL1, GMCL2, GNAT1,
GNL2, GOLGA2, GOLGA3, GORASP1, GOSR2, GPATCH11, GPN3, GPNMB, GPR180, GPR37L1, GPX3, GRAMD2B, GRK2, GSK3B, GSTA1, GSTA2, GSTA3, GSTA5, GSTM1, GSTM2, GSTM5, GSTP1, GTF2A1, GTF2F1, GTF2IRD1,
GUCY2C, GZMB, GZMH, H2AC21, H2AC4, H2AC7, H2AC8, H2BC10, H2BC11, H2BC21, H2BC4, H2BC5, H2BC6, H2BC7, H2BC8, H3C13, H3C14, H3C15, H3C2, HACD1, HADH, HAGH, HAVCR1, HCFC1R1, HDAC10,
HDGF, HELB, HERC2, HEXIM1, HID1, HIPK3, HNRNPA1, HNRNPA1L2, HNRNPA1L3, HNRNPH1, HNRNPM, HNRNPUL1, HPCAL1, HPRT1, HS2ST1, HSP90AA1, HSP90AA4P, HSP90AB1, HSP90AB3P, HSPA2, HSPB1, HSPB7, ICMT, IFIT2, IFIT3,
IFNA1, IFNA10, IFNA13, IFNA14, IFNA16, IFNA17, IFNA2, IFNA21, IFNA4, IFNA5, IFNA6, IFNA7, IFNA8, IGFBP5, IL20RB, IL2RB, INCA1, INPP5F, INPPL1, INSYN2B, IQCF4P, IRF5, IRF6, ITGA5, ITGAE,
ITGB2, ITPR2, JADE1, JARID2, JUN, KCNAB1, KCNAB2, KCNE2, KCNIP2, KCNK15, KCNK2, KCP, KDM8, KHK, KIF1B, KLF5, KLHL17, KLHL23, KLHL25, KLHL30, KLHL34, KLK1, KLRC1, KLRC2, KLRC4,
KNG1, KREMEN2, KRT6A, KRT6B, KRT6C, KTN1, LAMC1, LAMC2, LANCL1, LARGE2, LEPROTL1, LGALS3BP, LGALS8, LHX5, LILRA1, LILRA2, LILRA3, LILRA4, LILRA6, LILRB1, LILRB2, LILRB5, LLGL2, LMCD1, LMNA,
LNX2, LPIN1, LRP11, LRRC24, LRRC42, LRRN1, LRTM1, LSG1, LTA4H, LTK, LZIC, MAP1B, MAP3K7CL, MAPDA, MBNL3, MBP, MBTPS2, MC1R, MEAK7, MECOM, MED20, MEGF10, MEN1, METTL21C, METTL21EP,
MFGE8, MICAL3, MIDN, MIPEP, MKKS, MKNK2, MKRN2, MLLT11, MLLT3, MLXIPL, MMP10, MMP28, MMP3, MMP9, MOGS, MORN2, MREG, MRGPRX2, MRGPRX3, MRGPRX4, MRPS34, MRTFB, MS4A6A, MS4A6E, MSI2,
MTA3, MTAP, MUSTN1, MVB12B, MYH1, MYO1A, MZT1, NAA16, NAB1, NAE1, NAP1L1, NAPB, NCKIPSD, NDE1, NDFIP2, NDRG3, NDUFAF5, NDUFB11, NECTIN3, NFATC2, NGFR, NID1, NIPBL, NIT2, NLRC3,
NME4, NMS, NOP2, NOVA2, NR1D1, NR2E1, NRAP, NSMCE2, NT5C2, NT5C3A, NUDT10, NUDT11, NUDT2, NUDT21, NUDT4, NUDT5, NUDT6, NUP107, NUP210, NUS1, NXN, OARD1, OASL2P, OCIAD2, OCRL,
OGN, OIT3, OLFM1, OR10G4, OR10G7, OR10G8, OR10G9, OR2A14, OR2A5, OR2AG1, OR2AG2, OR2F1, OR2F2, OR2I1, OR4A5, OR4A8, OR4C15, OR6P1, OR8D4, ORC3, OSBPL10, OSGIN1, OTUB2, OVGP1, P2RY2,
PABPC1, PABPC3, PACRG, PAFAH1B1, PAH, PANK2, PANX1, PAQR9, PBDC1, PC, PCDHB5, PCLO, PCNX1, PCSK1N, PCSK2, PDE6A, PDLIM2, PDLIM3, PDXDC1, PDXDC2P, PDYN, PEMT, PHEX, PHF11, PHKA1,
PHKB, PHLDA3, PHYKPL, PIGO, PIGW, PIH1D2, PKIG, PKLR, PKN2, PLCD4, PLD2, PLEKHB1, PLEKHF2, PLXDC1, PLXNA2, PNCK, POLA2, POLD4, POLH, POLR2C, POMT1, POP7, POU2F2, POU4F1, PPARGC1B,
PPIE, PPIP5K2, PPP1R15A, PPP1R3C, PPP1R9A, PPP2R5C, PRKAB2, PRKCI, PRKCZ, PRKG1, PRL, PRPS1, PRRC1, PRRG4, PSIP1, PSMC6, PTHLH, PTPRD, PTPRE, PTTG1IP, PTX3, PVR, RAB11FIP5, RAB3IP, RAB6A,
RAB6C, RAB6D, RAB7B, RAD1, RAMP3, RAN, RAPGEF6, RARS2, RASGEF1B, RASGRF1, RBM11, RBM41, RBM47, RBMS2, RCCD1, RCOR2, RDX, REEP1, REEP5, REEP6, RETREG1, REV1, RFTN1, RFX3, RGCC,
RGMB, RHBDD1, RHOQ, RHOU, RIPK2, RMDN1, RMP64, RNF103-CHMP3, RNF168, RNF212, RNF41, RNMT, ROM1, RPA2, RPL21, RPS6KA3, RRAS, RXFP1, RXFP3, S100A4, S1PR2, SAMD4A, SAMD9L, SAMM50, SAR1B,
SART1, SAT1, SCD, SCTR, SCUBE2, SCUBE3, SDF4, SEC22C, SELENBP1, SEMA3D, SEPTIN12, SEPTIN6, SERBP1, SERF1A, SERF1B, SERGEF, SERINC2, SERPINB6, SETD3, SFT2D2, SFXN3, SGPP2, SGTB, SH3KBP1, SH3RF2,
SHBG, SHISA4, SHPRH, SIAH1, SLC16A6, SLC16A8, SLC19A1, SLC1A1, SLC25A12, SLC25A4, SLC28A1, SLC2A6, SLC35G3, SLC35G4, SLC35G5, SLC35G6, SLC35H1, SLC39A12, SLC41A3, SLC47A1, SLC47A2, SLC49A3, SLC60A2, SLC7A6OS, SLCO4A1,
SLFN11, SLFN13, SLURP1, SMAD3, SMC1B, SMTNL1, SMYD2, SMYD3, SNN, SNRNP27, SNX13, SOCS3, SORBS1, SORL1, SORT1, SPARC, SPAST, SPATC1, SPCS3, SPHK1, SPSB1, SPSB2, SPTBN2, SPTSSA, SRD5A3,
SRSF7, SRY, SSBP2, ST3GAL5, ST6GALNAC4, ST7L, ST8SIA2, STAR, STK32B, STMND1, STRN4, STXBP4, SUCLG1, SULT6B2P, SUN5, SUPT6H, SURF6, SVIL, SWT1, SYNCRIP, SYNE1, SYNGR1, SYNPO2, TAAR2, TAAR3P,
TACR3, TAF12, TAF5, TAFA3, TAL2, TAS1R1, TBATA, TBC1D16, TBX5, TCEA3, TCEAL3, TCEAL5, TCEAL8, TCF12, TEKT1, TERF2, TEX47, TFDP2, TFRC, TG, TGFB3, TGFBR1, THUMPD3, TIMM21, TIMM23,
TIMM23B, TINAG, TIPE2, TJAP1, TK1, TLCD4, TLR6, TMEM131, TMEM131L, TMEM203, TMEM37, TMEM41B, TMEM53, TMEM62, TNFRSF12A, TNFRSF1A, TNFRSF4, TONSL, TOP1, TPD52L1, TPPP3, TPST2, TRAF3, TRAM2, TREH,
TRIP6, TRIT1, TRPV2, TSPOAP1, TTC7A, TTYH2, TUBA4A, TUBB6, TUBGCP5, TWNK, TXLNA, TXLNB, TYW1, TYW1B, UBE2B, UBE2Q1, UBE4B, UCK2, UGGT1, USP18, USP41P, UTP6, UVRAG, VAMP1, VAMP7,
VAMP8, VIP, VIPR2, VKORC1, VKORC1L1, VLDLR, VPS45, VRK1, VSX2, WDR18, WDR70, WDR77, WHAMM, WHR1, WNT4, WNT5A, XIRP1, XRCC2, YIPF6, ZBTB38, ZDHHC3, ZDHHC4, ZFP82, ZHX1, ZNF106,
ZNF2, ZNF641, ZNF692, ZNF704, ZNF780A, ZNF780B, ZSCAN2, ZW10
